Organism: Homo sapiens
Source: Enrichr library LINCS L1000 Chem Pert
Set type: genes differentially expressed after treatment with a drug or compound
Resource: https://clue.io/

Up-regulated or higher (115):
AASS, ABCB6, ABHD6, ACTL7A, AOX1, ARHGAP19, ARHGAP22, ASRGL1, ATP2B2, ATP2B3, ATP6V0A2, B3GNT1, BAG3, BCL7C, BFSP1, BTG1, C1QA, C2CD5, CCKAR, CCKBR, CCNC, CCND2, CDK10, CDKN2A, CEP76,
CHML, CPD, CPSF4, CRBN, CREB1, CRYGB, CYP2E1, DDB1, DECR2, DNMT1, DVL1, DYNC1LI2, ECEL1, EDA2R, EI24, GMFB, GNAI1, H2BC4, HNRNPH2, HTR5A, IDUA, IFT122, IL6ST, INO80B, INTS9,
IPO7, IQGAP1, ITGA2, ITGA2B, ITGA4, ITGB1BP1, ITPKC, ITSN1, KCNJ12, KCNJ5, KDM4A, LGALS8, LOC100508797, MAN2B1, MAP4K5, MAPK1IP1L, MYCBP2, NABP1, NCKAP1, NCR1, NPAS2, NPRL3, NR4A1, NRG1, OGT,
ORC1, OSBPL7, PAX4, PCBD1, PGAM1, PLCE1, PLEKHH3, PLPBP, PNOC, PNP, POLR2I, PPFIA1, PPP1R14B, PPP2R1B, PRKX, PRPF18, RAD50, RBPMS, RFPL2, RFX1, SERPINB13, SFRP1, SNX11, SOS2, SYT11,
TAF1A, TAF6, TANK, TAPBPL, TBC1D1, TCP11L1, TCTN1, TJAP1, TMEM161A, TNFAIP8, TNFRSF9, TXNRD1, WFDC8, YME1L1, ZBTB24

Down-regulated or lower (73):
- ABCG1 (ATP binding cassette subfamily G member 1)
- ABHD5 (abhydrolase domain containing 5, lysophosphatidic acid acyltransferase)
- ACO2 (aconitase 2)
- ACSBG1 (acyl-CoA synthetase bubblegum family member 1)
- ADCY2 (adenylate cyclase 2)
- AIMP2 (aminoacyl tRNA synthetase complex interacting multifunctional protein 2)
- ANKRD12 (ankyrin repeat domain 12)
- AP3S2 (adaptor related protein complex 3 subunit sigma 2)
- APRT (adenine phosphoribosyltransferase)
- ARHGAP15 (Rho GTPase activating protein 15)
- ARL2BP (ARF like GTPase 2 binding protein)
- ASAP3 (ArfGAP with SH3 domain, ankyrin repeat and PH domain 3)
- BABAM2 (BRISC and BRCA1 A complex member 2)
- BAHCC1 (BAH domain and coiled-coil containing 1)
- BCAT1 (branched chain amino acid transaminase 1)
- BLNK (B cell linker)
- BLOC1S1 (biogenesis of lysosomal organelles complex 1 subunit 1)
- BMX (BMX non-receptor tyrosine kinase)
- CALM1 (calmodulin 1)
- CAPRIN2 (caprin family member 2)
- CASKIN2 (CASK interacting protein 2)
- CBLB (Cbl proto-oncogene B)
- CCDC33 (coiled-coil domain containing 33)
- CCDC40 (coiled-coil domain 40 molecular ruler complex subunit)
- CCL11 (C-C motif chemokine ligand 11)
- CD81 (CD81 molecule)
- CDKN1C (cyclin dependent kinase inhibitor 1C)
- CENPM (centromere protein M)
- CIB2 (calcium and integrin binding family member 2)
- CLDN14 (claudin 14)
- CLDN7 (claudin 7)
- CPNE6 (copine 6)
- CREBBP (CREB binding lysine acetyltransferase)
- CREBZF (CREB/ATF bZIP transcription factor)
- CSNK2A1 (casein kinase 2 alpha 1)
- CSPG4 (chondroitin sulfate proteoglycan 4)
- CYP2A7 (cytochrome P450 family 2 subfamily A member 7)
- DCPS (decapping enzyme, scavenger)
- DDX19A (DEAD-box helicase 19A)
- DHRS2 (dehydrogenase/reductase 2)
- DNAAF2 (dynein axonemal assembly factor 2)
- DPYD (dihydropyrimidine dehydrogenase)
- EDNRB (endothelin receptor type B)
- EHD2 (EH domain containing 2)
- ESRP2 (epithelial splicing regulatory protein 2)
- F10 (coagulation factor X)
- FAM163A (family with sequence similarity 163 member A)
- FBXL5 (F-box and leucine rich repeat protein 5)
- FOS (Fos proto-oncogene, AP-1 transcription factor subunit)
- GADD45A (growth arrest and DNA damage inducible alpha)
- GARRE1 (granule associated Rac and RHOG effector 1)
- GATA3 (GATA binding protein 3)
- GOLGB1 (golgin B1)
- GTPBP4 (GTP binding protein 4)
- HCN2 (hyperpolarization activated cyclic nucleotide gated potassium and sodium channel 2)
- HESX1 (HESX homeobox 1)
- HLF (HLF transcription factor, PAR bZIP family member)
- HTRA2 (HtrA serine peptidase 2)
- ICAM1 (intercellular adhesion molecule 1)
- IGFBP2 (insulin like growth factor binding protein 2)
- NGRN (neugrin, neurite outgrowth associated)
- NTRK2 (neurotrophic receptor tyrosine kinase 2)
- POU5F1P4 (POU class 5 homeobox 1 pseudogene 4)
- PPWD1 (peptidylprolyl isomerase domain and WD repeat containing 1)
- PRKACA (protein kinase cAMP-activated catalytic subunit alpha)
- PSMB1 (proteasome 20S subunit beta 1)
- SKP1 (S-phase kinase associated protein 1)
- TFDP1 (transcription factor Dp-1)
- TMEM109 (transmembrane protein 109)
- TOR1A (torsin family 1 member A)
- ZNF83 (zinc finger protein 83)
- ZNF862 (zinc finger protein 862)
- ZNF91 (zinc finger protein 91)

Set: CPC004 HCC515 24H-altrenogest-10.0
